Organism: Homo sapiens
Source: ChEA3 benchmark signatures
Content: genes that go down after a single transcription factor is knocked out, knocked down or overexpressed (GEO study)

Genes (460):
AOC3, FBL, GNB1, ACSL5, ARPC1A, CST1, CBX3, RCN2, ATIC, SNHG6, SH3BGRL, CDC123, DEFA6, YWHAQ, PEA15, RAD21, TMEM176A, SULF2, DYNC1I2, MRPL36, PSMD8, CD81, MRPL13, RPL5, PSMC4,
HNRNPK, CCT3, TDP2, ERMP1, CHCHD2, FAM171A1, NELFCD, VIL1, CCT2, PSAP, DSTN, RPS20, CNN1, FAT1, RPL13A, UBA2, SFRP2, COX5A, BZW1, STK38L, RPS25, TXN, SELENOP, PMEPA1, ZNF706,
ARL6IP5, GTF2IP1, FAM3B, PTDSS1, MRPS24, CIAO2A, PRDX5, FN1, ATP5F1C, UBA52, SDCBP, PALLD, EIF3H, CCT4, PCNA, COL4A2, MYL9, CEACAM6, C3, RACK1, EPCAM, SSB, LAPTM5, RPL6, TPM1,
SPINT2, EIF3K, SESN1, PLOD3, PSMB4, TMEM14C, CUTA, TSPAN8, ELOC, NCOA4, TOMM6, AK3, CSRP1, PLCB4, PABPC3, NBPF9, CDKN1B, COXFA4, MGP, ACTG2, MAGEA6, PTGES3, JCHAIN, VAMP8, SUCLA2,
ANXA4, ATP5MF, CALM2, TMEM230, H2BC12, SEPTIN10, TMEM14B, RPL18AP3, SMIM26, GGH, S100A11, YTHDF1, RLIM, RPS5, OAZ1, ITGB1, CXADR, GPX2, GNG10, TMEM98, HMGN1, PI3, DEFA5, TMBIM4, SLPI,
IARS2, NUCKS1, CREG1, TMBIM6, MMADHC, GREM1, NOP58, LCN2, SLC25A3, SOD1, VCAN, PPA1, JUP, FAM3D, ESRP1, TUBA1A, RPS16, SEPHS2, EBAG9, ARPC5, RPL22L1, EEF1D, RPL35, PFN1, HSPD1,
PON2, CYCS, DBNDD2, PABPC4, RPL4, AMIGO2, LEFTY1, RPL7L1, ANKRD27, CD164, OAT, WWP1, EIF3CL, CLIC1, CTSB, RPL13AP6, CYP51A1, UQCRFS1, TPD52, MYC, RAB13, CDIPT, PHYH, ACTA2, GDI2,
ARF4, HSPE1, COX6B1, NAA20, RSL24D1, LAPTM4B, NPTX2, DNAJC15, SF3B6, DDX21, URI1, KRT23, SELENOF, VIM, RPS27, POLR2J, PRXL2B, TOP2B, ORM1, ATP5PF, SBDS, PLBD1, SPP1, APOLD1, PPDPF,
GTF3A, CLDN3, UBE2V1, PRR15, OST4, DDX1, RPS26, FOXQ1, ARPC1B, RPL24, RAC1, TCEAL4, CTSH, QARS, PTMA, ARPC3, PTMAP5, DUT, CDK2AP1, TMSB4X, NEK7, IGF2, ETFA, ATP1B3, ASS1,
DPM1, NNMT, TXNDC5, UBA3, SPAG1, DYNLL1, RPL7, MRPL15, NORAD, MTCH1, ITGAV, EMC2, CSNK2B, EEF1B2, RPL27, ZC3H15, ZNF146, DAP3, RPS18, RPL36, SULF1, RPL7A, RHOA, CDH17, IFI30,
SELENBP1, GPR160, RTN4, RPL15, IGFBP3, ZNG1A, TRAM1, A2M, CEBPB, CEBPA, SEC23B, CCN2, NME7, YWHAZ, RPS12, RPL14, RPL21, PCK1, UFC1, NAA50, HNRNPA1, TMEM176B, RPS6, RAB25, EID1,
PROM1, WDR82, LY75, CD24, CCT8, PPP1R1B, ANP32B, NOX1, TUBB6, CDH1, STAU1, CYC1, RPL23, RPL12, TM9SF2, PRNP, COL4A1, EIF3E, ECH1, UQCRC2, TAGLN, RPL29, GNAS, CEBPG, ACTN1,
NBPF14, AHCY, PABPC1, GGCT, CHMP3, TATDN1, SERPINB5, SRP9, DBI, ZFAS1, RPS4Y1, TAC1, COPS5, POLR2K, PDIA3, CDCA7, ACTN4, AZIN1, CTHRC1, PCBP1, NCKAP1, POMP, KRT20, PSMG1, VPS28,
SAT1, OLFM4, HMGCS2, ATP5F1E, MORF4L1, CLTA, BZW2, SPARCL1, ARPC2, RGS2, EEF2, TDO2, DEK, FXYD5, CPNE3, RPS27L, NACA, SERINC1, HIF1A, RPS3A, SPINK1, LGR5, ATP9A, EBPL, CNBP,
DSG2, SPCS1, NET1, POP4, SLC25A6, ZFP36L2, NBPF15, COL15A1, PSMA4, SPRY2, EIF2A, PERP, PSMA7, PLS3, PKM, CYFIP1, IGFBP7, CST4, IER3, HSP90AB1, MYH11, EPS8, APP, SNRPB, IRF2BP2,
RPL3, RUBCNL, ATP6AP2, GFUS, NDUFB9, RAB1A, COX6C, KDELR2, POSTN, HSPB1, TSPAN6, PDCD10, CHMP4B, NPTN, LINC00623, PRAC1, KIF5B, RPS15, H3P6, EIF3L, ORM2, CCL20, MAL2, ISCU, ITGA6,
MAGEA3, ETS2, HEBP2, LGALS4, RGS5, EEF1G, SERBP1, SPARC, FOXO3, SNRPB2, PPT1, LAPTM4A, PGRMC1, TOMM20, RPL19, UBE2E1, TIMP1, TOMM7, WAC, H2AC6, MANSC1, DPEP1, KLF5, RPL30, FNDC1,
MFSD1, RPL8, SRP14, MRPL3, JTB, ZKSCAN1, NUPR1, PSMB1, MYLK, RPL10A, LYPLA1, PTTG1IP, SLC26A3, SNX3, GPNMB, ZNF260, LASP1, GLO1, YWHAB, MYL12B, NGRN, ITM2B, CD46, MISP, NPM1,
RPS7, SYPL1, ALDH1A1, TMEM123, STRAP, IQGAP1, LBR, TSC22D1, CAP1, RPS17

Experiment: TP53 MUTATION HUMAN GSE27157 CREEDSID GENE 3046 DOWN
